# levodopa

Organism: Homo sapiens
Source: DSigDB
Evidence: expression signature from Connectivity Map microarrays

Down in PC3 cells (16):
CD46 CLIC4 COL6A1 COPA EGFR F2RL1 GULP1 HSPA4 MAT2A MET PRNP PSAT1 SDHC STIP1 TAF15 WDR1

Up in PC3 cells (7):
ASPH GUSBP3 GUSBP9 LOC100653061 ORAI2 PIP5K1A RAB2A
